CUX2
Homo sapiens, Harmonizome dataset CM4AI KOLF21J CRISPRi Gene Perturbation Atlas

cut-like homeobox 2. This gene encodes a protein which contains three CUT domains and a homeodomain; both domains are DNA-binding motifs. A similar gene, whose gene product possesses different DNA-binding activities, is located on chromosome on chromosome 7. Two pseudogenes of this gene have been identified on chromosomes 10 and 4. [provided by RefSeq, Jan 2013] (NCBI Entrez Gene Database, 23316)

Set type: gene perturbation
Association: gene-gene perturbation associations by differential expression of gene A following perturbation of gene B
Measurement: gene expression by RNA-seq

Increased expression (241):
RNF216 TCHH TNFSF15 SH2D6 LRRC55 PTH2 ARHGAP36 FAM90A1 PLCH2 NEU4 ASPA CNTNAP4 HORMAD1 NDST4 NR1H4 SLC6A3 CARD16 CARD18 SCGN GPR52 CST9L AKR1C2 FGL1 UGT1A8 GPR21
GIMAP7 MAGED4 KIF2B BFSP2 TAS2R13 MPO PTGS2 MRC1 CLCN7 CSNK2A3 LOC105378220 PRSS36 FABP12 TTLL8 SLC23A3 CA6 TRIM77 RFPL3 TRPV5 NCKAP1L BSX GUCY2D NRAP KHDC3L C19orf53
NYAP2 SPATA31H1 SLC7A13 ZNF726 YPEL4 SPEM1 NOC3L FMOD OR6F1 SLC2A5 MYZAP TFF2 SQOR SMIM38 DEPP1 TBC1D3I LOC124903372 SPAAR H2AC1 SPEM2 KLF18 ELOA2 DIPK1C RTL5 CALHM5
MYPN FCMR CKM PANX3 TMEM276-ZFTRAF1 KLHL38 FOXD1 SLFN14 LIPK OR2A1 FPR2 HNF4A LDHAL6B TMCO2 DMBX1 TSPAN1 MS4A3 PCDHGC3 NBPF6 SAA1 SASH3 SSBP2 TLR6 NHLRC1 IL5
LURAP1L SERTM1 KCTD16 PRKACB GRIN1 EDN2 KCNS2 DUOX2 BCL2L15 PGR HIGD2B KCNK3 GNA15 MYF6 MOS TBC1D21 ACSM4 TEKT2 ANKRD62 CIDEA FBXO39 GAL3ST2 ADAM2 SPATA4 CPA2
SULT1E1 KLK12 IGF2 SLC17A8 TRAPPC9 SAMD7 SAMD5 CALR3 CPA1 ANKS4B TIPE1 FIBIN TTC9B ITGB3 OTOP1 AEBP2 AGER DHH PPP1R14D ITGB7 SLC22A7 CHAD RASGRF1 WNT10B TRPM8
ZBED6 PPY CGA RP1 MAPK8IP2 GRAP2 C4BPA GPR17 CYP3A43 ADAM18 ADAM20 ZNF835 HPGDS APOL3 RNASE9 CROCC2 DHRS9 GPR150 SLC36A3 MEIS1 GJC2 ADGRF1 ROM1 TPH1 CHRM1
WFDC11 CD226 KIF19 GLT6D1 SLC1A3 CDT1 SLC25A11 TLE4 ARHGAP24 SEZ6L ERG28 FBXW10B RALB NENF CR1L TLK1 CLNK TBC1D20 LMO1 PDCD1LG2 TLE6 EPHX1 PNPLA6 SCO1 ZNF557
CCR6 USHBP1 ZNF75A PRELP RNF126 ASF1B MTPAP CYP2U1 SEC22A NT5C GOT1 HPS3 EIF3I C19orf84 STPG4 UGCG WTAP TNFSF11 ATRX BEND3 ADRA1A CACNA1C ZYX ZNF90 NASP
GLIS1 CDKN2D PDE12 DNMBP SLC4A1AP RAB6B KLF6 RNF14 NAA35 FLII PUM3 SOCS7 SH3BGRL2 TOMM7 C6orf47 CBLL1

Decreased expression (120):
- BRINP3 (BMP/retinoic acid inducible neural specific 3)
- MS4A12 (membrane spanning 4-domains A12)
- PPP1R3G (protein phosphatase 1 regulatory subunit 3G)
- KCNJ10 (potassium inwardly rectifying channel subfamily J member 10)
- SP100 (SP100 nuclear body protein)
- GPER1 (G protein-coupled estrogen receptor 1)
- TBC1D28 (TBC1 domain family member 28)
- LOC124900192 (uncharacterized LOC124900192)
- TMEM187 (transmembrane protein 187)
- ZMYND12 (zinc finger MYND-type containing 12)
- ELN (elastin)
- KRT17 (keratin 17)
- ZNF436 (zinc finger protein 436)
- PLIN4 (perilipin 4)
- TMEM221 (transmembrane protein 221)
- SLC16A11 (solute carrier family 16 member 11)
- PIGP (phosphatidylinositol glycan anchor biosynthesis class P)
- TNFAIP3 (TNF alpha induced protein 3)
- MYCT1 (MYC target 1)
- ADAT3 (adenosine deaminase tRNA specific 3)
- KISS1R (KISS1 receptor)
- ATP1A2 (ATPase Na+/K+ transporting subunit alpha 2)
- THSD1 (thrombospondin type 1 domain containing 1)
- SLC22A9 (solute carrier family 22 member 9)
- RRAD (RRAD, Ras related glycolysis inhibitor and calcium channel regulator)
- C11orf52 (chromosome 11 open reading frame 52)
- ACRBP (acrosin binding protein)
- SCIN (scinderin)
- PRB3 (proline rich protein BstNI subfamily 3)
- NR1I3 (nuclear receptor subfamily 1 group I member 3)
- CYP2J2 (cytochrome P450 family 2 subfamily J member 2)
- RGS22 (regulator of G protein signaling 22)
- SLC2A7 (solute carrier family 2 member 7)
- GC (GC vitamin D binding protein)
- CCDC183 (coiled-coil domain containing 183)
- NFKBIE (NFKB inhibitor epsilon)
- TMEM139 (transmembrane protein 139)
- RSPH4A (radial spoke head component 4A)
- BNC1 (basonuclin zinc finger protein 1)
- GRIN3A (glutamate ionotropic receptor NMDA type subunit 3A)
- DUSP26 (dual specificity phosphatase 26)
- LRRN4 (leucine rich repeat neuronal 4)
- CUX2 (cut like homeobox 2)
- CST1 (cystatin SN)
- LOC107986837 (uncharacterized LOC107986837)
- S100A14 (S100 calcium binding protein A14)
- TMT1B (thiol methyltransferase 1B)
- KCNS1 (potassium voltage-gated channel modifier subfamily S member 1)
- MKLN1 (muskelin 1)
- CEP97 (centrosomal protein 97)
- SPPL2A (signal peptide peptidase like 2A)
- MALSU1 (mitochondrial assembly of ribosomal large subunit 1)
- XYLB (xylulokinase)
- RBM20 (RNA binding motif protein 20)
- ASPG (asparaginase)
- RARRES2 (retinoic acid receptor responder 2)
- ZNF207 (zinc finger protein 207)
- HDHD5 (haloacid dehalogenase like hydrolase domain containing 5)
- EME1 (essential meiotic structure-specific endonuclease 1)
- IL17RD (interleukin 17 receptor D)
- FUZ (fuzzy planar cell polarity protein)
- CCNB1IP1 (cyclin B1 interacting protein 1)
- BARD1 (BRCA1 associated RING domain 1)
- KDM2A (lysine demethylase 2A)
- COL4A1 (collagen type IV alpha 1 chain)
- PIK3AP1 (phosphoinositide-3-kinase adaptor protein 1)
- VSNL1 (visinin like 1)
- H3C8 (H3 clustered histone 8)
- DNAH5 (dynein axonemal heavy chain 5)
- NCAPH2 (non-SMC condensin II complex subunit H2)
- ACSM6 (acyl-CoA synthetase medium chain family member 6)
- CAND2 (cullin associated and neddylation dissociated 2 (putative))
- GULP1 (GULP PTB domain containing engulfment adaptor 1)
- NKAIN3 (sodium/potassium transporting ATPase interacting 3)
- NBPF9 (NBPF member 9)
- RANGAP1 (Ran GTPase activating protein 1)
- MGST2 (microsomal glutathione S-transferase 2)
- SHB (SH2 domain containing adaptor protein B)
- FEM1A (fem-1 homolog A)
- SETDB2 (SET domain bifurcated histone lysine methyltransferase 2)
- B3GALT1 (beta-1,3-galactosyltransferase 1)
- CENPN (centromere protein N)
- MPZ (myelin protein zero)
- CRMP1 (collapsin response mediator protein 1)
- DESI2 (desumoylating isopeptidase 2)
- NACAD (NAC alpha domain containing)
- HCLS1 (hematopoietic cell-specific Lyn substrate 1)
- SYNPO2L (synaptopodin 2 like)
- CRIPTO (cripto, EGF-CFC family member)
- KHDRBS2 (KH RNA binding domain containing, signal transduction associated 2)
- SHROOM2 (shroom family member 2)
- MMAB (metabolism of cobalamin associated B)
- ITGA7 (integrin subunit alpha 7)
- OAZ2 (ornithine decarboxylase antizyme 2)
- RETSAT (retinol saturase)
- UBE2D1 (ubiquitin conjugating enzyme E2 D1)
- VMAC (vimentin type intermediate filament associated coiled-coil protein)
- FOXM1 (forkhead box M1)
- MGAT4C (MGAT4 family member C)
- DNAJC21 (DnaJ heat shock protein family (Hsp40) member C21)
- C7orf78 (chromosome 7 open reading frame 78)
- ZNF280D (zinc finger protein 280D)
- SPTLC2 (serine palmitoyltransferase long chain base subunit 2)
- ZNF300 (zinc finger protein 300)
- SNCA (synuclein alpha)
- TTC21B (tetratricopeptide repeat domain 21B)
- GCK (glucokinase)
- MRPS33 (mitochondrial ribosomal protein S33)
- AATF (apoptosis antagonizing transcription factor)
- PHF21A (PHD finger protein 21A)
- PPP2R2D (protein phosphatase 2 regulatory subunit Bdelta)
- CSKMT (citrate synthase lysine methyltransferase)
- ATP6V1E2 (ATPase H+ transporting V1 subunit E2)
- RNF144A (ring finger protein 144A)
- SNX33 (sorting nexin 33)
- BSPRY (B-box and SPRY domain containing)
- SESN2 (sestrin 2)
- IGSF9B (immunoglobulin superfamily member 9B)
- METTL22 (methyltransferase 22, Kin17 lysine)
- ZSCAN29 (zinc finger and SCAN domain containing 29)
